Set: PRKCQ knockdown 96h PC3
Species: Homo sapiens
Database: Enrichr library L1000 Kinase and GPCR Perturbations
Set type: genes differentially expressed after knockdown, knockout, mutation or overexpression of the named gene
Resource: https://clue.io/

Up-regulated or higher (300):
WDR18, EIF3I, RARB, POLL, RPLP2, USP19, EML3, CEP295, KCNK12, TAOK2, KDM5A, DDX28, CHRND, ZFP36, MFN1, LONRF3, TBC1D10B, TBC1D17, FYCO1, MTNR1A, EYA3, MYO7A, SPTBN2, DELE1, SUPT6H,
RPUSD2, RPL13, CD40, OR7C1, CTAGE11P, FASTK, MAPK9, SSTR3, ZC2HC1C, REST, RAB40C, ZNF223, CDON, ABCD1, ACVR1B, CASS4, CMTR1, AGPS, BMP3, NDUFA10, WIPF2, GBX1, ACAT2, PARVB, FLJ20712,
CPT2, ZNF324B, ERC1, PARP3, SNX13, MYH14, OR7C2, OR10C1, SLCO5A1, KCNB2, MINDY1, DNASE1, MYT1, MRPS27, DYRK1B, IRF2BP1, TUB, ABCF1, ZFP64, SLC35C1, MIP, IFNGR1, LGMN, UCP1, MRPS31,
CPA4, VAV2, CBX8, HOXC11, ZNF282, CDK16, GPRC5D, MISP, ACO2, ZBED4, ARHGEF15, CCDC70, ME2, L3MBTL1, RALGDS, SPINT1, MED28, PPIL2, SLC2A4, RPSA, ZNF749, GNL2, ZNF778, ARAP3, ARHGDIG,
SETDB1, RPS5, CTAGE9, LOC145678, RPS7, EED, INTS1, CHD4, MC5R, GPNMB, RFX1, CCN3, ZNF155, LOC729164, EPB41L4A-DT, RXRB, PDE1C, ZNF669, SRPK3, BMP10, HMGN1, WIZ, RXFP3, ZDHHC14, CIB2,
DALRD3, CYBC1, IDUA, KLHL12, SP110, PAQR4, PPP1R12A, GMDS, ZNF692, KCNMB3, EMX1, HSPB3, FAM120C, DEDD, ZNF688, CASK, MYL9, KIF1A, PLEKHB1, FIBP, GJB4, TMEM80, TFIP11, CRTC1, RAD52,
MORF4L1, BRAF, SPDEF, TAF6L, RNF40, CBX2, MBTPS1, CADM3, PCK2, AIRE, SCAND2P, PRDM13, POU2F2, PACC1, MGRN1, NOX5, BTNL2, TSSK2, ZNF446, INPPL1, PCDHA10, ITGAE, PRKCI, OR7E19P, OR12D2,
NIT1, ZNF280B, SPAG5, COPS2, TRIM46, TCP10L3, VAC14, GSTZ1, EIF4G3, EFL1, MLST8, POLR3B, SRGAP3, FOXJ2, NDST1, SPHK2, GPR32, MLXIP, TAL1, CHRNB1, MTSS2, VPS37A, TRIM52, MRPL41, RPL17,
ABT1, GSPT1, FAF2, UNC5C, SOX13, KCNH1, RPS6KA6, ADAM11, KCNA2, NTN1, ZNF549, DDO, BFSP1, LPCAT1, TMEM258, TARS1, SMARCB1, DNAJC4, CIAO3, TARS2, ARHGEF38, EPN2, SNTG2, HSPB2, RAI14,
MAPK13, MS4A3, EMSY, KCNA6, LRP5, DLEC1, TRO, PPFIBP2, TPSG1, HTR1D, ZNF665, ALX3, BCAS4, NPIPB3, MED14, NSD1, TNNI2, WDR48, PCDHGA8, HTR4, LUZP2, ZNF142, MYBPH, TRIM45, SMC3,
MTMR8, ARSD, CDS1, ZC3H15, SNAPC2, PPP1R12B, COQ8B, POU2F1, UTY, ADAM29, HES1, ATXN2L, RPL24, ETV3, DHX57, RPL29, RPL18, MSRB1, RRN3P1, FDFT1, ALKBH4, ASIC3, DMWD, LRRC42, PEX10,
SLC12A9, ZC2HC1A, INO80B, PDCL, C19orf73, CC2D2B, CCDC85B, SARDH, IL25, RPS13, FOXD3, ZSCAN32, PTPRR, C11orf16, FST, ADAMTSL2, RRP12, ARNT, CREBZF, RAX, H2BC7, RRN3, KDELR1, ETNK1, NEUROD2

Down-regulated or lower (300):
ADAMTS12, KIF5B, ATAD5, TRPC1, INSRR, DAP3, TNP2, TNFRSF10D, BTF3P11, DENND2A, TBX2, THOP1, VPS33A, TRAM2, RALGAPB, TEDC2, DKKL1, XPO4, SKA1, RER1, XPO1, NT5DC2, KIAA0087, ZFP2, KNL1,
NME3, CENPM, CCNF, OR2J2, CFLAR, PCDH11X, EXTL3, DDX54, IFNA10, FBXL8, PKP1, CYSLTR1, SPTLC3, PCDH11Y, ZNF41, AGBL3, MTNR1B, RPLP1, TRMT13, ADGRD2, MGC2889, PDC, VPS45, ACOXL, FAAH,
RND1, SCLY, CRCP, CT55, RFC1, ITFG2, JMJD7, RPS19, LINC00837, MFSD6, UPF3A, FGF2, SAP18, KIAA1549L, TRMT2A, KIAA0319, PICK1, IL12RB1, LOC100127886, PDE6C, P2RX3, TBL2, MORC1, SPATA31C2, GZMA,
ATXN3L, NEMP1, FAM13C, GORASP1, SYNRG, RUFY3, NLRP1, DNMT1, H4C6, KCNH6, NPHP1, ANKRD40, SKIC3, SERPINI2, IGFBP4, NELFA, STAMBPL1, ASF1A, SCML2, SSR1, KLHDC10, PBOV1, PPBPP2, LDHB, TSPAN4,
DVL3, STAG1, ADAM2, PCSK6, ECD, MLH1, TRIM9, ORMDL2, SEL1L, SPRYD7, LOC100505960, AMDHD2, FAM135A, CRYBB2P1, TTTY2, DUSP14, PDE4C, CDC45, IQCB1, BIRC3, GPR85, DTWD1, PAK2, ARMC8, KLHL22,
BPESC1, RPL38, NPAS3, ERCC1, GPATCH4, PNP, CCDC91, IFNA5, SYCP1, DOP1A, ZNF512B, MPHOSPH9, LRP10, LINC00474, RBM26, ZNF157, ADGB, GARNL3, ZNF674, NAG18, GNGT1, TNS4, PDE5A, TOP3A, KIF20A,
CREB5, PFDN1, FAM153A, MBNL1, PRIM1, H4C1, KRTAP4-7, CIITA, CUL2, UBE3C, CLCA3P, RNF32, SBNO1, HNRNPA3P1, LETM1, SPO11, ATOSB, RAD51B, MTF2, ANKLE2, SLC4A10, C2orf72, RARS2, ENOPH1, PSMD13,
LDAH, MAGEB4, TMEM209, SMYD2, ADCY10, LGALS3BP, FBXL18, MCMBP, NOP56, ZC3H7A, YIF1B, CT62, ATP6V0A2, PGAP6, RFC2, RFPL1, ADH5, KIF2C, SLC25A30, OR2W1, ZFTRAF1, TBC1D2B, ANXA2P1, CRHR2, PTPN21,
COX10, LMTK1, SEPHS1, RPS27, SLITRK2, CCNB2, NR2E3, RNF185, MAP2K7, AP4E1, SLC18A1, MMP14, GPR75, KRTAP5-9, PRR3, RHEB, LYZL6, HPRT1, CEP57, NUP85, MSC, PARD6A, HERC4, DCUN1D2, ADORA1,
CREB3L2, CUTC, NHLRC2, SMC4, SPAG16, PREX2, ABCG4, KIR3DS1, NPHS1, AMOT, SLC39A1, SACM1L, NSUN7, BTC, MAGEB3, CDK2AP1, KCNV1, NT5DC3, DNAJC1, MYBBP1A, RAB40A, ARPP19, RAD21L1, SOX30, DYNC1LI1,
GSTCD, NEK3, CRX, MRPS2, MDFI, CCHCR1, SULT1C2, EFCAB14, RPS27A, PRKCB, SOX14, FHL2, H3C12, PTPRS, NDUFAF5, CDKL5, ADAM3A, SHQ1, MSH4, HOXD9, EXOSC1, FBXO5, ATAD2B, ZSCAN5A, RPLP0,
PCDHGB6, ST8SIA3, ANKH, SLC35B1, EXOG, SH3YL1, PSMD2, DLX4, DBR1, CETN1, MKI67, SUPT16H, GALNT8, UBE3A, CCDC144A, OPA3, XCR1, ZIC4, CDK7, TIPARP, FNBP1, SGF29, ALAS1, HOXA2, DONSON
